# RELB

Organism: Homo sapiens
Source: Harmonizome dataset CM4AI KOLF21J CRISPRi Gene Perturbation Atlas
Set type: gene perturbation
Association: gene-gene perturbation associations by differential expression of gene A following perturbation of gene B
Measurement: gene expression by RNA-seq

v-rel avian reticuloendotheliosis viral oncogene homolog B.  (NCBI Entrez Gene Database, 5971)

Increased expression (237):
ACP4, GNRHR, EPN3, KLF1, PCDHB13, RAB36, SLC26A4, SLC39A5, MLANA, PRSS54, GFRA3, ARL13A, PDYN, EXOC3L1, C1QTNF1, OR3A1, NAT2, KMO, CACNG3, LOC122526780, CCDC170, LPO, OIT3, BSND, AQP3,
ENTHD1, SCGB3A1, LIPN, SPINK1, PLIN1, IZUMO3, PDIA2, GNLY, PRELP, CABP4, SPINK4, SIRPB1, WT1, TREML2, NAA11, FAM216B, PRDM16, TSHZ1, MRC1, GRM6, DDX53, ST8SIA4, TREML1, FOXJ1, PAX3,
XCL1, FABP4, CCL3L3, MYOM2, SLC39A4, GFI1, RGPD4, CRX, SNAI2, DNAJC5B, COXFA4L3, ADGRG7, ACER1, SPRR2B, FMOD, LOC124906892, NHLH1, TSPAN1, GCSAM, ARMCX5-GPRASP2, CCER2, RAG1, GBP1, PNMA6F, WASL-DT,
CIMAP1B, SPAAR, TMEM270, H2BC3, MPIG6B, VXN, GBP6, ACE2, ASIC3, SAA1, PRB4, PCDHA7, LIPC, TBX20, COL19A1, TPBGL, SIX1, PLEKHG7, LRRD1, CCDC13, TEX101, ITK, ATP2B3, ARMS2, RASAL3,
MYOT, PRR18, TLR4, GOLGA7B, CBLN3, MAG, FGF21, CTAGE4, NPPA, PCDHGB2, VAX2, OR9Q1, HLA-DQA1, FIGLA, ZNF679, SLCO2B1, AGR2, DNAJC22, ITGB2, ECM1, SMIM17, GSTA1, CCDC154, FNDC1, BPIFB2,
HPX, CRYBB1, TNR, NIPAL4, CST1, FAM163A, EXTL1, OR56A1, C6orf15, COL6A5, DNAJB13, GAGE10, IGF2, PRR15L, PENK, SLC6A20, CIB4, LRRC31, SLC25A34, GREM1, PADI1, PLA2G2C, KCNA7, IL25, CLEC18B,
GALNT5, C22orf31, LY6G6C, ART1, AMIGO3, FSHR, SULT1C3, SLC25A31, PLGLB2, MAEL, NPAS4, GPBAR1, SUN3, FLRT3, STMND1, NOBOX, LAMP3, ZNF534, ESYT2, AMIGO2, LDB3, GPR183, USP48, POLL, LSR,
VWC2, CMYA5, PRKD2, TRIM38, INSYN1, ART4, WAPL, CNOT11, KCTD19, TMEM165, TPP2, GSDMD, GATAD2B, GPC3, OXER1, LSMEM1, SBSN, HYCC1, WNK4, BHLHA15, IL15RA, TDRD10, TRMT5, TULP3, AGBL4,
CHST12, ZNF597, THAP6, NRAS, SLC7A6, NEK2, PRELID3A, SWSAP1, FAM81B, SLC13A5, MS4A12, ELAPOR2, ABRAXAS1, PDIK1L, DDR1, OGDHL, JAG2, RTL6, FBXL15, ZNF264, PSMD5, GDPD5, CSTF3, LPCAT3, HIRIP3,
PZP, PNPLA8, MYC, GMFB, RCHY1, CRISPLD2, MAP1LC3B2, P2RX3, NKTR, OMD, SLC17A6, PPP3CB

Decreased expression (129):
SPEF2, BTLA, ARHGEF38, JPH2, FAM86B2, HHAT, DPF3, TIGD3, THPO, SCNN1G, GIMAP4, MYH15, KCNS1, GSTT2B, KLRK1, VTCN1, FAM167A, ABCC9, SH2D6, SHE, EBF2, DKK2, ENTPD3, EVPLL, LEP,
LHX2, DUSP9, MOGAT3, YPEL4, SAPCD1, TM4SF19, THSD8, ANO3, AIPL1, AMH, LTB, ZNF843, HIGD1C, F7, MESP1, TNFSF9, XKRX, DNAAF3, RAD9B, ABCB4, ANAPC13, SMO, NDUFV3, ZNF497, CCDC110,
TMED5, COX15, ZMYM4, IBA57, ARSG, SPATA1, TRIP4, MEF2C, GOLGA4, MXD1, RPGRIP1L, MAOB, LGR5, MOB4, GOLM1, IL17RA, TFDP1, MON1A, PADI2, NOL6, PILRB, FBXL5, FAM53A, GNMT, SYTL5,
RUSF1, CRYBA4, FSD2, SIGLEC10, GABRQ, BRSK2, ZNF287, ILRUN, TBX19, ICAM1, AKR1C1, IMMP1L, CUL1, ZNF415, PRRG1, TMT1A, INIP, DRC9, NOTCH2NLC, FGFR3, CXCR4, APAF1, SOX11, H2AX, YTHDC1,
SDHAF3, ZNF563, BCL3, KAT2B, COPS5, ERRFI1, WNT2B, TCN2, MGMT, NDRG2, KIAA1143, POLR2F, MAST4, FBXO48, CAV1, SLC5A4, DCTN3, SLC25A1, ETNK2, BEX5, RECQL, EXOSC5, SERPINI1, SMIM19, LCMT2,
SERTAD2, EHD2, PCSK1N, SNX33
